# Kinesin Kif1Bβ Neurodegenerative Trka GSE90952 1

Organism: Mus musculus
Source: Enrichr library RNAseq Automatic GEO Signatures Mouse
Set type: genes differentially expressed between conditions of a GEO RNA-seq study

Up-regulated or higher (250):
Slc38a4, Sack1f, Islr, Jam3, Fgf15, Matn2, Cartpt, Mbp, Cped1, Cmtm7, Mmp14, Ptch2, Paqr6, Igfbp5, Apoe, Tek, Plpp3, Rspo1, Ogn, Lamc3, Gdf10, Cgnl1, Efna4, Rasgrp2, Ebf3,
Mylk, Tead2, Ephx2, Cyp2j9, Il1rap, Nr2f2, Ramp2, H2-Ab1, Depp1, Itm2a, Ephb4, Ttyh1, Ctdsp1, Litaf, Igf2bp2, Fbn1, Smo, Loxl3, Ctbs, Col5a2, Cd74, Sema3c, Ptprcap, Capn6, Pdgfrb,
Mr1, Ptbp1, Tyrp1, Bmp7, Podxl, Nfe2l3, Sytl4, Cnn2, Fibin, Olfml3, Atp2a3, Lrrtm1, Cdt1, Lgals9, Lox, Stxbp6, Castor1, Mrc2, Axl, Thbd, Adm, Fbn2, Corin, Prrx1, Adamts17,
Fstl1, Egln3, Plekha4, H2-Aa, Col5a1, Heg1, Gal3st1, Foxc1, Zeb2, Shpk, H1f0, Rxrg, Tgfbr2, Agtr2, Lpar4, Mdk, Ppic, Arhgap24, Cyp1b1, Flt1, Vstm4, Kcna1, Dazap2, Ldb2, Efhd1,
Tbxa2r, Ripor3, Fkbp10, Fbln2, Ghr, Ccdc8, Fxyd1, Or51t4, Ebf2, Ctnna1, Unc45b, Sparcl1, Cbln2, Hmgb2, Ror2, Dlx5, Pecam1, Zfp36l1, Heph, Cdca4, Col6a3, Irag2, Flrt3, Sorbs3, Pnoc,
Pdlim3, Gbp3, Cox4i2, Coxfa4l2, Angptl7, Hspg2, S1pr1, Igfbp3, Lepr, Nid2, Wfdc1, Ntn1, Ccnd1, Cfh, Col1a2, Mcm7, Adcy4, Angptl2, Lims2, Kcnip1, Gulp1, Piezo1, Tm7sf3, Sfrp2, Gask1a,
Bmp2, Nell1, H1f2, Lrrc4c, Tgfbr3, Rbm24, Slc35f2, Krt90, Efs, Plin3, Rbpms, Col3a1, Ecm2, F11r, Col18a1, Igkc, Tmpo, Hspb2, Aif1l, Itgae, Lrig1, H2-Eb1, Plp1, Fcgrt, Nptx2,
Renbp, Notch3, Kcnmb2, Antxr1, Olfml1, Casq2, Ugt1a6a, Lamb2, Plekhb1, Cd248, Cd82, Frem1, Tsc22d4, Gda, Ltbp4, Smoc2, Icosl, Afap1l2, Rhoj, Fbln1, Pcsk6, Bgn, Ca2, Mfge8, Prss23,
Uaca, Mc4r, Art3, Nptx1, Txnip, Capg, Cxcl14, Clec14a, Adgrg1, Ephb3, C1s1, H3f3b, Pdgfra, Eng, Sparc, Colec12, Sctr, Fn1, Ccdc80, Net1, Sema3e, Pon2, Angpt2, Stk26, Mfap2,
Sema3b, Fgfr3, Fhip1a, Plscr4, Sox17, Qprt, Gjc3, Gpc3, Tafa1, Or51a8, Col6a1, Olfml2b, Nhlh2, Adgra3, Myb, Mfap5, Rftn2, Mef2c, Sardh, Adamts1, Ccdc3, Cldn1, Dlx6, Tcf7l1, Or52e3

Down-regulated or lower (250):
Mkrn3, Mfap3l, Trp53inp2, Mmp17, Rimkla, Ndrg4, Gnal, Dner, Slc44a5, Myo16, Traf3ip3, Atp1b1, Ahcyl2, Slc16a7, Aldoc, Kcnd2, Snca, Rab3c, Ano2, Kcnh1, H2-Q6, Herc3, Sprn, Entpd3, Serpinb11,
Palm3, Rab3d, Bdh1, Cdkl2, Insyn2a, Usp13, Gm6089, Tifa, Atp1a3, Ablim2, Zfhx4, Prkce, Lrrtm4, Serpina3n, Gucy1a1, Slc6a2, Fam174b, Cntn5, Scn2b, Spry3, Kcnj3, Smad9, Gm3095, Htr3b, Elmod1,
Cemip, Ptchd4, Cdk14, Nxn, Chrm2, Ids, Nxpe3, Shisal1, Mctp1, Ddah1, Gm5763, Napb, Efr3b, Ogfod1, Fibcd1, Man1a, Ankrd6, Fat3, Trim68, St8sia6, Agtpbp1, Vezt, Cntnap2, Epha5, Jakmip1,
Fst, Tenm1, Opcml, Sbno2, Wfs1, Gm3488, Kif1b, Ncoa7, Kirrel3, Tspyl4, Slc9b2, Stat3, Pcdh10, Slc18a1, Gm10220, Hpcal4, Ppp4r4, Ppp2r2b, Frrs1l, Serpini1, Minar2, Rnf112, Scrn1, Grm7, Arhgap44,
Lin28b, Tmtc1, Scube1, Rasgrp1, Slc7a3, Aldh1l1, Trpc6, Slc5a7, Creg2, Plppr5, Gria1, Vwc2l, Cntn4, St8sia4, Ascl1, Chrna5, Klhl42, Acsl1, Gcnt2, Amer3, Uhmk1, Lingo2, Atp2b4, Rit2, Cobl,
Cacng5, Trim25, Dysf, Socs3, Clxn, Nlrc5, Nefl, Acp3, Adra2a, Slc7a8, Ccdc170, Prune2, Dhcr7, Prom1, Synm, Oxtr, Kcns2, Slc1a1, Slc68a1, Lrp1b, Gprin3, Slitrk5, Prepl, Gpr158, Rab15,
Slc1a6, H2-K1, Pak3, Omp, Stat2, Phf24, Dsg3, Gng4, Acly, Cntnap3, Pwwp4c, Phyhip, Ptprr, Crtac1, Zfp92, Cbln4, Or51e2, Pthlh, Camk4, Grem1, Flot1, Rarres1, Atp1a1, Lama3, Slc38a11,
Zbtb7c, Zfp235, Efr3a, Cep126, Rcan3, Susd5, Sgcz, Pnma2, Coxfa4l3, Magee1, Cdh8, Kcnn3, Rprm, Gldn, Zpld2, Pkp2, Dsc2, Fgf10, Serpina3i, Gcgr, Impact, Slc6a4, Nefm, Frrs1, Brinp1,
Nkain3, Cntn1, Ube2ql1, Pla2g2f, Prrt2, Sez6l, Fitm2, Srms, Slitrk4, Ptpru, Abcc4, Gucy1b1, Grm2, Ephb1, Syt4, Plppr4, Nek1, Etl4, Plcxd2, Cyp4x1, Prkg2, H2-Q7, B4galt6, Katnal1, Prkar2b,
Fam184b, Mmp2, Nefh, Nrip3, Syt2, Rgs9, Rasgrf2, Rhou, Amph, Asic2, Slc2a3, Insyn2b, Rnd1, Jakmip3, Sel1l3, Trim9, Dsg2, Syt12, Atp6v1b2, Dmtn, Dzank1, Vwa5a, Syn2, Thy1, Grin3a

Study: GSE90952
